# VU-0424206-1

Organism: Homo sapiens
Source: Enrichr library LINCS L1000 Chem Pert Consensus Sigs
Set type: genes differentially expressed after treatment with a drug or compound
Resource: https://maayanlab.cloud/sigcom-lincs/#/Download

Up-regulated or higher (245):
MAGEA6, GSPT2, CRYBG1, PLK1, EDNRB, EEF1A2, BAG1, HACD1, KRT15, ATP6V1D, IRS2, RPP38, NTS, MSLN, FAM13A, NGRN, MKI67, OSBPL11, SELENOT, SLC27A3, SNRNP25, PRC1, DMAC2L, PLA2G2A, CSTA,
LPL, E2F2, NDUFAB1, CSF2RA, MMP9, GDF15, RNF128, MMP12, SHROOM2, NDN, NDUFA6, PRODH, FPGS, SERINC5, ATP5MG, PUF60, TBXA2R, HBB, PCSK1, ALCAM, PRR15L, KCNN2, SERPINB3, CLCA4, PIK3CA,
RRM2, NEFH, EPX, HMMR, MYL2, NUSAP1, ATG14, DOK5, KCNJ15, S100A8, TRIM29, FABP6, BTG2, RIPK4, ST3GAL6, UQCRH, TSPAN8, TACC2, RRAD, SGK1, OLFM1, CYCS, HSPA14, RNASE2, FCER1A,
CD55, ANXA3, DNAJA3, SV2B, SLC38A2, CENPM, PDZRN4, MAGEA3, EMP2, TFPI, COX7B, TLE5, NR2F2, PPP3CA, KRT13, FRY, ETF1, PTPRG, ADGRG2, IGFBP2, PON3, CYP4B1, PTTG1, TNFRSF11B, EIF5,
MNDA, IFRD2, CSF1R, BMP7, NCK1, CYB5A, GREB1, CLC, QRSL1, TNNT1, RBM34, DLG5, ATG5, NR4A2, STEAP1, CLDN1, HLA-B, SEPHS1, CCR2, CETN2, IL33, BACH2, SAMHD1, BANK1, TRIM38,
REEP5, CYC1, SEZ6L2, NSDHL, TCEAL2, FHOD3, POLDIP3, FIS1, FDX1, TGM2, ENOPH1, HMG20B, MAB21L2, AQP3, PPOX, HLA-DOB, FOLR1, VSNL1, KLK2, PLN, STAR, HSD11B1, GDE1, SLC25A5, LBH,
S100A9, HSPA4, FABP4, MME, GMPR, GYG2, PPL, LMO3, TNNC1, SLPI, SFTPD, MDH1, CCDC170, MAGEA4, PDE8B, ALOX5, FADS3, DUOX1, ZBTB16, IL20RA, HRK, KCNK3, ALPL, APOD, ELANE,
GPNMB, NPTXR, RGS13, SLC24A3, MSMB, FOXO1, CTSH, SH2B3, FGF13, CHP1, PLP1, AVPI1, IFI16, CNOT4, SERPINB4, GPATCH8, CEP57, XPO7, ACYP2, MOCOS, ATXN10, UQCRC2, CST1, DPYSL3, TGFBR2,
POLR2K, BFAR, IRF8, L1CAM, MFSD12, USP13, ADRB2, UCP2, TRIB2, ARID5B, CHRDL1, MYBPC1, LDHB, S100A12, SYNGR2, ATP5F1C, SYBU, COG7, PAGE4, KPNA3, NDNF, KIF20A, WNT5A, ABCC4, EGFL6,
MATN2, ABCA3, PPP1R1A, FOXE1, ALDH5A1, CD74, NR4A1, GABRE, MAGEA12, ZW10, GDI2, STIMATE, NPL, IL7, MAOA, MS4A3, PARM1, SCGB1A1, MS4A1, ARG2

Down-regulated or lower (246):
GNAS, BHMT2, ACKR3, PDIA3, SRSF11, PDGFRA, TPD52L2, INSIG2, HSP90B1, FBN2, BMI1, CD151, SQSTM1, ADGRL4, PLPP3, ERBB2, SULF1, FEZ1, ISLR, FBLN5, ARHGAP29, AOC1, KCTD7, DEFB1, GLS,
IFI44L, EDN1, RFK, CYP1B1, ENC1, IKZF1, IL32, CPB1, LAP3, SLC25A24, TGFB1, C1GALT1, ARPP19, KRT7, KLF7, CXCL14, SLIT2, IL17RB, MTERF3, MFAP2, GFAP, ABCC3, JUND, MFAP5, SERTAD2,
MOXD1, SRPX, RTN4, TSC22D4, COL3A1, SPATS2L, RSRP1, STC2, PEG3, ACAT1, PRSS3, LAMA5, RHOC, DACH1, PFKL, RPIA, ANKRD27, GOLGA8A, ENPP4, FAP, OGT, SMURF2, CPT1A, KAZN, IL1A,
CXCL12, FUBP3, GGT1, ENG, VNN1, SEL1L3, GOLGA8H, FAM120A, ITGB4, CERS6, POLR2L, NBPF10, SERPINE2, CYFIP2, SIK1, PLAU, ANXA4, BGN, DNAJC10, DKK3, CDKN1A, WSB1, MGLL, CA12, ZSCAN18,
EMID1, ITGBL1, PTP4A1, RASGRP1, PALLD, PSTPIP2, PLTP, KRAS, TM9SF3, TXN, SERPINB2, HEY1, SCGB2A2, ZNF83, CHMP3, RAB11FIP5, IFITM1, LRRC32, MFAP4, PGGHG, DDAH1, KRT14, NFATC3, ZNF423, RCAN2,
HAMP, GATM, PAN2, NCALD, MYO6, SERPINA3, COL9A2, AKR7A3, NR2F1, SSBP2, ELK3, KLF10, FXYD2, FOXO4, ZIC1, MMP7, SOX9, MXRA7, FANCL, GALNT6, LANCL1, NUP210, FST, TYMP, AHCYL1,
DVL1, S100A2, DDIT4, IGFBP5, RRBP1, IFITM2, SRC, KLF6, DSP, ASL, INHBA, SERPING1, JCHAIN, MST1, RNF167, SIRT3, ANO1, TMEM176B, POLG2, PLAGL1, HSPA5, PTGIS, GOLIM4, CDK5RAP3, TAGLN,
C1QA, IQGAP2, VCAM1, THBS2, LAMP2, KRT16, SPIN1, FSTL1, LUC7L3, IFI44, PRDX4, SERPINB6, CLEC2B, SUN1, COMP, B4GALT5, VPS72, HDAC9, PLAT, SPATA20, AKR1C3, CX3CL1, HMOX1, DNAJC12, ACTA2,
CTSZ, HOMER3, PHGDH, RAB14, TIMP1, GSTM3, AEBP1, FBLN2, PROM1, CXCL10, PAX6, ITGAL, INHBB, ACSL3, TRPS1, NPR3, SLC12A7, GOLM1, NR2F6, IFRD1, COL5A2, MED13L, AGR2, ID1, FEZ2,
ANP32B, MAP1B, STK39, HSD17B2, ESF1, EFHD1, PLK2, CDH11, SFN, CAMKK2, CLEC3B, CP, CTSK, UCHL1, NCKAP1, RPS4Y1, MTA1, LGALS1, MXRA8, SSB, CDK6
